Gene list: CRCGN008_HEPG2_24H:O08
Species: Homo sapiens
Database: Harmonizome dataset Carcinogenome Chemical Perturbation Carcinogenicity Signatures
Description: beta-carotene 10.1 um perturbation at 24 h in HEPG2 (Carcinogenome)
Set type: small molecule perturbation
Association: gene-small molecule perturbation associations by differential expression of gene following small molecule perturbation
Measurement: gene expression by L1000 assay

Increased expression (36):
NUDT9 PNKP EAPP LSR STK10 UBQLN2 RPL39L GSTZ1 ADRB2 NOTCH1 PPARG CASP2 EGF P4HTM CLPX CHN1 MAMLD1 SMARCD2 INPP4B ABHD4 HEBP1 STXBP2 CCDC85B CCNF KCNK1
SGCB TIAM1 LOC122526780 CYCS KLHL9 LPL SRPX CEP57 SLC6A1 RAB4A NSDHL

Decreased expression (40):
OXA1L, CHMP4B, ITFG1, TRIB3, RAI14, TLCD3A, CD320, ZMIZ1, HLA-DMA, TES, ANKRD10, ALDH1A1, GET1, HMGCS1, OS9, SLC35F2, LSM5, COXFA4L2, ACAA1, SLC22A17, GPT, VEGFA, SIRT6, CEACAM4, SLC7A5,
RBM34, PKD2L1, MAGED4B, SLC5A5, PCDH17, PDHX, SNRNP27, SHC2, ARHGEF16, SHISAL1, S100A3, FAM117A, CIDEB, ADCYAP1, FHL2
